Gene set: KCNJ11 knockdown 96h PC3
Species: Homo sapiens
Database: Enrichr library L1000 Kinase and GPCR Perturbations
Set type: genes differentially expressed after knockdown, knockout, mutation or overexpression of the named gene
Resource: https://clue.io/

Up-regulated or higher (300):
AAMDC, ABHD6, ACTL6B, ACTL7A, ADAMTS5, ADAP1, AGFG2, ALDOB, ALOXE3, ANGPTL2, AP2S1, APC2, APOF, ASAP1-IT1, ATG101, ATP2B2, ATP5ME, ATP6V1G2, ATXN3, BDKRB2, BICRA, BRSK2, BTBD7, BTG2, BTNL3,
C1orf21, C1orf35, CAMTA2, CBLB, CCDC40, CCDC82, CCL25, CCL7, CDH9, CDHR1, CDK5R1, CDKN2D, CELA2B, CFAP45, CHST8, CLDN9, CLTB, CNPPD1, COL16A1, COQ10B, COQ8B, CPEB3, CRHR1, CRYBG2, CSF2RA,
CTRB2, CXCL2, DDIT4, DDX42, DECR1, DGCR6L, DHX29, DNAJC7, DPPA4, DRD2, DUSP7, EDA, ENTPD7, EPB42, EPN3, ERC1, ESR1, ETV2, ETV3, ETV6, FAM120C, FAM90A1, FARP2, FASTKD4, FBXO42,
FDFT1, FER1L4, FERMT2, FGL1, FLCN, FSCN2, G0S2, GADD45A, GALR2, GCM2, GEMIN7, GIPR, GLCE, GMEB1, GP9, GPR143, GPR85, GRIK2, GRIN1, GRK1, GTPBP1, GTSE1, H1-5, H2BC11, H4C13,
H4C7, H4C8, HDAC11, HELLS, HES1, HLA-F-AS1, HOXC5, HOXD12, HOXD9, HRH1, HSD17B7, HUS1, IFNAR2, IFT27, IL15, IL18RAP, IL3RA, ILKAP, INS, INSIG1, ITGA2B, ITIH2, ITPKA, KCNG2, KCNJ9,
KCNQ1DN, KCNQ2, KHDC1L, KIF5C, KIFC1, KLK15, KRT19P2, KYNU, LAMB4, LARP7, LGALS9, LHX1, LINC00260, LLGL2, LOC100130741, LOC220077, LOC389906, LOC92249, LONP2, MAGEB3, MAL, MAP1LC3B, MBTD1, MDM2, MEAK7,
MIEF1, MLN, MMP1, MMP15, MPIG6B, MRPL2, MRPS11, MTMR3, MYBL1, MYCBP2, NCKIPSD, NCOA3, NDUFA5, NECAB2, NFIB, NKX2-2, NOL7, NOS3, NTRK1, NTRK3, NTSR1, OPRD1, OPRK1, OR1F2P, OR7C1,
OTUD3, OTUD4, PCDHB13, PCDHB17P, PCDHGA1, PCDHGA10, PCDHGA3, PDE4C, PDPK1, PDX1, PHF20L1, PITX3, PLCL2, PLLP, PLOD3, POU1F1, PPARD, PPP2CB, PPP2R2D, PQBP1, PRKAB2, PRKAG2, PRKN, PRPF19, PSEN2,
PTCRA, PTGER3, RAB40C, RACK1, RADX, RAI14, RALA, RANGAP1, RAP1A, RAP1GAP, RAP2A, RBM22, RERGL, RFPL1, RGS12, RIMS1, RIPOR2, RO60, RPA4, RPL13, RPL23A, RPL3, RPL35A, RPL7A, RPL9,
RPS10, RPS2P45, RUFY1, RUNX1T1, SAP30L, SBNO1, SCIN, SCYL3, SEC14L1, SEC22A, SEMA7A, SERPINA3, SESN1, SKIC3, SLC16A10, SLC25A42, SLC52A1, SMARCA2, SMPD3, SNAP25, SNAPC2, SOX4, SPACA1, SPIN2A, SPP1,
SPTLC1, SRF, SRI, SSTR3, STX6, STYK1, SYT12, SYT5, TAB1, TAF4, TBR1, TCEAL2, TESK1, TFE3, THAP3, THRA, TIPRL, TMEM40, TMEM59, TONSL, TPPP, TRIM2, TRIP6, TRPM1, TRPV6,
TUBB4A, TULP1, TULP3, TXNIP, UBR2, UBR7, UBXN7, UPF2, VAC14, VSX1, WASL, WBP2, WDR25, WDR5B, XRCC4, YJU2B, YOD1, ZC3H7B, ZFP2, ZFTRAF1, ZIC1, ZNF254, ZNF500, ZNF532, ZNF771

Down-regulated or lower (300):
ABCF2, ABCF3, ACAT1, ACSBG1, ACTL7B, ADAM20, ADAMTS13, ADGRF1, ADO, AGMAT, AKAP5, APBA1, APH1A, ARFGAP2, ARMCX4, ASCL3, ATG10, B9D2, BAHD1, BCAR3, BLCAP, BRCA1, BRIP1, BUB1, C2CD5,
CACNB4, CADPS, CASZ1, CBR3, CCDC28B, CCHCR1, CCKBR, CCL27, CCND1, CCT2, CDK2AP1, CEBPZ, CEMIP2, CENPN, CHEK1, CHKA, CHMP7, CHRD, CHRNA6, CNOT1, CNTNAP2, COLEC10, COX10, CPN2, CREG1,
CTAGE9, CTDP1, CUL1, CYP2U1, CYP2W1, DBP, DCTD, DEDD, DHFR, DHX16, DMAC2L, DNAJC9, DNM1, DNPEP, DONSON, DPH2, DPYS, EGLN2, EID1, EIF4G2, ELK1, EMC1, ENGASE, ENOPH1, ENOSF1,
EPB41, EPB41L1, EPB41L4A, ERCC2, ERMP1, ETF1, EXOG, EXOSC9, EZH1, FAM30A, FANCI, FCAR, FGF16, FGF6, FIBP, FKBP3, FKTN, FMO3, FMO4, FOSB, FOXJ3, GABPB1, GABRG3, GAPDH, GARNL3,
GCNT4, GFRA3, GOLGA8B, GRIN2A, GSTM1, GSTT4, GTF2A2, GTPBP3, HAB1, HAUS5, HMGN5, HSD17B3, HTR1F, ICE2, IFNA1, IFT122, IGFBP7, IGFLR1, IL12RB1, IL9, INTS14, ISOC1, JAG1, JPT2, KATNB1,
KCNJ13, KCNJ14, KCNQ3, KDM4D, KDM8, KREMEN2, LBR, LINC01711, LOC100507164, LOC730227, LRRC75B, LTB4R, LYPLA2P1, MAPKAPK2, MARCKSL1, MBNL1, MCM3AP, MDFI, METAP2, MPPED1, MPZL1, MRAS, MRPS14, MSH3, MST1L,
MTUS2, MUC5AC, MUC8, MYCBP, NALF1, NFX1, NFYA, NISCH, NPAS3, NRL, NUBP2, NUDT7, NUP188, NUP62CL, NUP85, NUP88, OCRL, OR7E47P, OTUB2, P2RY1, PACC1, PBOV1, PCDHB1, PCSK7, PDE3B,
PEX12, PEX13, PGAP2, PHTF1, PIGB, PIN1, PLK4, PML, POLG2, POT1, PPP2R5A, PPP4R2, PPP6R1, PRDM4, PREB, PRIM2, PRM1, PRORP, PRPH2, PRSS23, PSG6, PSMD6, PSME1, PWP1, QPRT,
RAB4A, RAD50, RALGPS1, RAP2C, RBM34, REST, RHBG, RHO, RNF38, RPA1, RRP15, RRP1B, RRP8, RSPH14, RTF1, RUNX2, RUVBL1, RXYLT1, SACM1L, SAMD4B, SCAND2P, SCRIB, SDHB, SECISBP2, SENP7,
SH3BP1, SHLD2, SIGIRR, SIGMAR1, SIRT6, SLAMF7, SLC25A32, SLC29A2, SLC35F2, SLC41A3, SLC67A1, SMARCD2, SMU1, SMYD3, SOCS7, SOSTDC1, SPR, SRP72, ST3GAL4, STAP1, SUV39H1, SYT2, SZRD1, TAF5, TAF6L,
TCF3, TCP10L, TECTA, TEF, TIPARP, TLE1, TMEM242, TMEM267, TMEM50A, TNFRSF10D, TNIP2, TNP2, TOM1L2, TOR1AIP1, TOR3A, TOR4A, TPSG1, TRAF2, TRAF3, TRAK2, TRAPPC9, TRPC2, TSPAN14, TTC21B, TXLNG,
TYW1, UBE2D3, UBE3A, UBE3B, ULK4, USP19, USP39, VIM, VPS45, VWA8, WDR6, XBP1, YWHAQ, ZBTB39, ZC3H14, ZCCHC4, ZNF16, ZNF212, ZNF221, ZNF223, ZNF518A, ZNRF4, ZSCAN12, ZSWIM1, ZZZ3
